# epivincamine-6838

Organism: Homo sapiens
Source: Harmonizome dataset CMAP Signatures of Differentially Expressed Genes for Small Molecules
Set type: small molecule perturbation
Association: gene-small molecule associations by differential expression of gene following small molecule perturbation
Measurement: gene expression by microarray

Increased expression (98):
- TFEB (transcription factor EB)
- AAMDC (adipogenesis associated Mth938 domain containing)
- SDS (serine dehydratase)
- ULK2 (unc-51 like autophagy activating kinase 2)
- DAB2 (DAB adaptor protein 2)
- SYNJ1 (synaptojanin 1)
- IL9R (interleukin 9 receptor)
- SLC14A1 (solute carrier family 14 member 1 (Kidd blood group))
- SLC7A8 (solute carrier family 7 member 8)
- TBXA2R (thromboxane A2 receptor)
- NFKBIB (NFKB inhibitor beta)
- FCMR (Fc mu receptor)
- AKT2 (AKT serine/threonine kinase 2)
- TIMP3 (TIMP metallopeptidase inhibitor 3)
- BMP8A (bone morphogenetic protein 8a)
- SNTA1 (syntrophin alpha 1)
- SLIT2 (slit guidance ligand 2)
- OSGIN1 (oxidative stress induced growth inhibitor 1)
- CEBPD (CCAAT enhancer binding protein delta)
- SLC39A9 (solute carrier family 39 member 9)
- CST4 (cystatin S)
- DNASE1L3 (deoxyribonuclease 1L3)
- MYOZ3 (myozenin 3)
- PQBP1 (polyglutamine binding protein 1)
- RBFOX1 (RNA binding fox-1 homolog 1)
- AMPD1 (adenosine monophosphate deaminase 1)
- HCG4 (HLA complex group 4)
- FBXW10B (F-box and WD repeat domain containing 10B)
- FUT6 (fucosyltransferase 6)
- CCDC40 (coiled-coil domain 40 molecular ruler complex subunit)
- LOC100131532 (uncharacterized LOC100131532)
- ZRSR2P1 (ZRSR2 pseudogene 1)
- CALML5 (calmodulin like 5)
- GLRA3 (glycine receptor alpha 3)
- FZR1 (fizzy and cell division cycle 20 related 1)
- PIK3IP1 (phosphoinositide-3-kinase interacting protein 1)
- CACNA1A (calcium voltage-gated channel subunit alpha1 A)
- GRM1 (glutamate metabotropic receptor 1)
- CFAP69 (cilia and flagella associated protein 69)
- CDK3 (cyclin dependent kinase 3)
- XCR1 (X-C motif chemokine receptor 1)
- SPAG8 (sperm associated antigen 8)
- VNN2 (vanin 2)
- HSD3B1 (hydroxy-delta-5-steroid dehydrogenase, 3 beta- and steroid delta-isomerase 1)
- LTC4S (leukotriene C4 synthase)
- IGSF6 (immunoglobulin superfamily member 6)
- VPS9D1 (VPS9 domain containing 1)
- ASAP3 (ArfGAP with SH3 domain, ankyrin repeat and PH domain 3)
- NOP16 (NOP16 nucleolar protein)
- HYMAI (hydatidiform mole associated and imprinted)
- B4GALT1 (beta-1,4-galactosyltransferase 1)
- MRPS18C (mitochondrial ribosomal protein S18C)
- OXCT2 (3-oxoacid CoA-transferase 2)
- CMKLR1 (chemerin chemokine-like receptor 1)
- LILRB3 (leukocyte immunoglobulin like receptor B3)
- SPOCK2 (SPARC (osteonectin), cwcv and kazal like domains proteoglycan 2)
- NPR3 (natriuretic peptide receptor 3)
- RIPOR2 (RHO family interacting cell polarization regulator 2)
- CDH6 (cadherin 6)
- GUCY1A2 (guanylate cyclase 1 soluble subunit alpha 2)
- DNAJB12 (DnaJ heat shock protein family (Hsp40) member B12)
- MAPK8IP1 (mitogen-activated protein kinase 8 interacting protein 1)
- ADCK2 (aarF domain containing kinase 2)
- VAMP2 (vesicle associated membrane protein 2)
- NR4A1 (nuclear receptor subfamily 4 group A member 1)
- RPL23AP32 (ribosomal protein L23a pseudogene 32)
- FUT5 (fucosyltransferase 5)
- RPL7 (ribosomal protein L7)
- GAD1 (glutamate decarboxylase 1)
- TOR4A (torsin family 4 member A)
- ADAM22 (ADAM metallopeptidase domain 22)
- GNG3 (G protein subunit gamma 3)
- S100A8 (S100 calcium binding protein A8)
- GRM6 (glutamate metabotropic receptor 6)
- MYL4 (myosin light chain 4)
- XYLB (xylulokinase)
- KANSL1L (KAT8 regulatory NSL complex subunit 1 like)
- ABCB8 (ATP binding cassette subfamily B member 8)
- OR10C1 (olfactory receptor family 10 subfamily C member 1)
- CDK13 (cyclin dependent kinase 13)
- MYH11 (myosin heavy chain 11)
- S100A2 (S100 calcium binding protein A2)
- CDC14A (cell division cycle 14A)
- RUFY3 (RUN and FYVE domain containing 3)
- POU6F2 (POU class 6 homeobox 2)
- STAB1 (stabilin 1)
- HNMT (histamine N-methyltransferase)
- AP5Z1 (adaptor related protein complex 5 subunit zeta 1)
- VIPR2 (vasoactive intestinal peptide receptor 2)
- FBN1 (fibrillin 1)
- P2RY4 (pyrimidinergic receptor P2Y4)
- ZNF862 (zinc finger protein 862)
- SLAMF8 (SLAM family member 8)
- TEF (TEF transcription factor, PAR bZIP family member)
- KAZN (kazrin, periplakin interacting protein)
- FXYD5 (FXYD domain containing ion transport regulator 5)
- MOBP (myelin associated oligodendrocyte basic protein)
- HTR1D (5-hydroxytryptamine receptor 1D)

Decreased expression (98):
- DUSP2 (dual specificity phosphatase 2)
- OR7E156P (olfactory receptor family 7 subfamily E member 156 pseudogene)
- TRAIP (TRAF interacting protein)
- ZNF211 (zinc finger protein 211)
- SCAI (suppressor of cancer cell invasion)
- SLC25A21 (solute carrier family 25 member 21)
- KCTD20 (potassium channel tetramerization domain containing 20)
- PLCB3 (phospholipase C beta 3)
- NPIPB3 (nuclear pore complex interacting protein family member B3)
- PARG (poly(ADP-ribose) glycohydrolase)
- SOWAHC (sosondowah ankyrin repeat domain family member C)
- CLSPN (claspin)
- CCDC15 (coiled-coil domain containing 15)
- GAMT (guanidinoacetate N-methyltransferase)
- RALGPS2 (Ral GEF with PH domain and SH3 binding motif 2)
- PLEKHB1 (pleckstrin homology domain containing B1)
- POMT2 (protein O-mannosyltransferase 2)
- PPT2 (palmitoyl-protein thioesterase 2)
- ZNF276 (zinc finger protein 276)
- ZNF516 (zinc finger protein 516)
- SUZ12P1 (SUZ12 pseudogene 1)
- KLHL25 (kelch like family member 25)
- CENPQ (centromere protein Q)
- CYP2R1 (cytochrome P450 family 2 subfamily R member 1)
- C1orf105 (chromosome 1 open reading frame 105)
- RHPN1-AS1 (RHPN1 antisense RNA 1)
- AAR2 (AAR2 splicing factor)
- SAYSD1 (SAYSVFN motif domain containing 1)
- KYAT1 (kynurenine aminotransferase 1)
- USB1 (U6 snRNA biogenesis phosphodiesterase 1)
- SCGB2A2 (secretoglobin family 2A member 2)
- PIP5K1C (phosphatidylinositol-4-phosphate 5-kinase type 1 gamma)
- ZNF652 (zinc finger protein 652)
- DNAL4 (dynein axonemal light chain 4)
- TPST1 (tyrosylprotein sulfotransferase 1)
- ATAD5 (ATPase family AAA domain containing 5)
- SLC12A5 (solute carrier family 12 member 5)
- FKBP10 (FKBP prolyl isomerase 10)
- TMA16 (translation machinery associated 16 homolog)
- TTC23 (tetratricopeptide repeat domain 23)
- BEX4 (brain expressed X-linked 4)
- RPL13P5 (ribosomal protein L13 pseudogene 5)
- LPXN (leupaxin)
- ITGA3 (integrin subunit alpha 3)
- PLEKHO2 (pleckstrin homology domain containing O2)
- TMC7 (transmembrane channel like 7)
- PRRG4 (proline rich and Gla domain 4)
- PRPH (peripherin)
- TTBK2 (tau tubulin kinase 2)
- KPTN (kaptin, actin binding protein)
- IMPDH1 (inosine monophosphate dehydrogenase 1)
- MVP (major vault protein)
- CARD8 (caspase recruitment domain family member 8)
- SP140L (SP140 like nuclear body protein)
- DIP2A (DIP2 acetate--CoA ligase A)
- TRAPPC2 (trafficking protein particle complex subunit 2)
- FOXJ2 (forkhead box J2)
- ABHD3 (abhydrolase domain containing 3, phospholipase)
- IL17RA (interleukin 17 receptor A)
- KREMEN2 (kringle containing transmembrane protein 2)
- PRRG2 (proline rich and Gla domain 2)
- MFAP2 (microfibril associated protein 2)
- GINS4 (GINS complex subunit 4)
- GSTT4 (glutathione S-transferase theta 4)
- GUSBP3 (GUSB pseudogene 3)
- SFT2D2 (SFT2 domain containing 2)
- PLEKHM2 (pleckstrin homology and RUN domain containing M2)
- ZNF8 (zinc finger protein 8)
- DNA2 (DNA replication helicase/nuclease 2)
- ZNF747 (zinc finger protein 747)
- ANKRA2 (ankyrin repeat family A member 2)
- ALPK1 (alpha kinase 1)
- TESK2 (testis associated actin remodelling kinase 2)
- MTG1 (mitochondrial ribosome associated GTPase 1)
- JMJD1C (jumonji domain containing 1C)
- DDX6 (DEAD-box helicase 6)
- RHOBTB2 (Rho related BTB domain containing 2)
- ZNF573 (zinc finger protein 573)
- C19orf73 (chromosome 19 open reading frame 73)
- FBXW12 (F-box and WD repeat domain containing 12)
- ANKZF1 (ankyrin repeat and zinc finger peptidyl tRNA hydrolase 1)
- PCSK7 (proprotein convertase subtilisin/kexin type 7)
- SYBU (syntabulin)
- BCAS1 (brain enriched myelin associated protein 1)
- SLC9A8 (solute carrier family 9 member A8)
- GPR19 (G protein-coupled receptor 19)
- DAPP1 (dual adaptor of phosphotyrosine and 3-phosphoinositides 1)
- CCP110 (centriolar coiled-coil protein 110)
- TBX19 (T-box transcription factor 19)
- CRIP1 (cysteine rich protein 1)
- CXADR (CXADR cell adhesion molecule)
- PMCH (pro-melanin concentrating hormone)
- IDI2-AS1 (IDI2 antisense RNA 1)
- ARPIN (actin related protein 2/3 complex inhibitor)
- HDAC11 (histone deacetylase 11)
- TSSC4 (tumor suppressing subtransferable candidate 4)
- DENND4A (DENN domain containing 4A)
- H4C4 (H4 clustered histone 4)
